# SYK knockdown 96h HA1E

Organism: Homo sapiens
Source: Enrichr library L1000 Kinase and GPCR Perturbations
Set type: genes differentially expressed after knockdown, knockout, mutation or overexpression of the named gene
Resource: https://clue.io/

Up-regulated or higher (300):
AKAP3, TTLL5, LOC257152, KIR2DL2, TNNT2, CEBPB, PATJ, INSL6, PIGL, ATXN3, MGC2889, IL23A, BAZ2B, UBA6, PDCD11, LCN1, CHRND, RNF185, LIMK1, TMEM74B, DLGAP4, SLC7A2, KCNQ3, MTRF1, NSUN3,
MYH13, POU4F3, MAPK8IP1, MSH6, EFCAB14, CDK2, COL4A3, CABP5, MRNIP, NPFFR1, LRRC37BP1, MLXIP, AKAP4, ASCL2, MEPE, FAM120A, ALLC, IGF2R, HSD3B1, CLN6, ANKRD6, GALK1, GPR6, UBE2O, MAPK11,
IKBKB, KCND1, PRUNE1, NPAT, CPSF1, AHCTF1, WDR5B, RAPSN, STMN3, TTC23, XPNPEP1, GP6, SMURF1, EGFR, TLL2, ERC1, TFIP11, SNX29, GATAD2A, PPP1R2C, PDPK1, HKDC1, SENP2, ANKLE2, ATP9B,
GRTP1, PROC, TNKS, POU6F1, RAD54B, MAPRE2, SLC16A8, ZNF771, EMX1, KLHDC10, DNASE2B, NRDE2, FEZ2, RRN3P1, LINC00472, P2RX2, CNTLN, TRIL, C2CD3, PTPN1, OR3A2, KCNJ10, SLC12A3, LMAN2, CCDC93,
CCT8L2, RGR, CPVL, LOC100131510, TTC38, ARHGEF10, NEU2, HEATR1, TRMU, GUCA1B, MRM3, SLC35F6, CCDC7, RXFP3, S100PBP, FAM76A, SLC6A1, ZNF205-AS1, CYLC1, NOX3, ARID4B, BTAF1, AGGF1, TMF1, ANGEL1,
DMC1, REPS1, CAPN10, KCNK13, PRKD3, PXDN, CXCL2, TRPC7, CDK5R1, CDKN2D, MOGAT2, GTPBP1, FANCC, MAST2, SYT5, LRRC23, SND1-IT1, SEMA6D, OTUD4, ALG12, ZNF391, POU2F2, CBX8, PMFBP1, ADPRH,
ZNF75D, CCN2, EDRF1, LOC100287483, SCTR, PDE7B, TBC1D22A, PFN1, NEURL1, PARP3, MAPK8, GOLGA6A, SOX30, TRDN, GPX5, FSCN2, TFCP2L1, RBMXL2, PPP4R4, PCNX2, PF4V1, CHERP, ARFIP1, TUBA8, VPS53,
CRHR2, ZFP2, TLR3, NUP205, KIF25-AS1, CDKL2, PRKCG, ARHGAP28, TAAR5, IZUMO4, KIF3B, TRIP11, ACTG1, PAX2, ULK4, SOX14, RPL18, FCGR1A, EXD3, DHRS12, IQCE, ZBTB40, MIA2, TCL6, CD52,
KDM4A, GON4L, CARF, N4BP1, FUT3, RND3, CAPN5, SMIM14, NOS2, OSBP, FGF18, UNC93A, RAB17, THOC5, TAGLN, DDO, PIP5K1A, LHX1, SCAPER, AKT2, EP400, RPL13, TRIM26, FOXD2, ZCCHC14,
KDM4D, TAOK3, LIN37, RIMS2, ZNF529, ASMT, RNF6, TNR, GARNL3, TXNRD3, GRIN2D, IRS4, NSUN7, RAB27A, MYH15, CDX1, CAMTA2, IL13RA1, FAM182B, ZBED4, GPR75, RGS12, HPS6, STATH, ZNF778,
SCIN, GCGR, DIS3, FAM215A, SMOX, KCNQ4, CCDC33, CROCCP3, MYO10, ANKS1B, EMC2, GTF3C5, CARM1, SLC26A6, SIX6, COX6A2, IFNA7, SARDH, BMP6, CHCHD3, BRPF1, LFNG, C11orf58, IL21R, MBNL2,
NFYA, HTR1A, DRD2, CSPP1, ISG20L2, PPARA, DLGAP2, AHI1, OSBPL7, DHDDS, ABCD4, KCNJ1, CYTH3, RBM15B, KNTC1, SH3BP4, ZNF177, DDX31, TRPC2, LOC100507619, PHAF1, IQCK, KHSRP, SLC27A2, COL4A4

Down-regulated or lower (300):
ZBP1, GABRG2, INHA, HUNK, PAX3, TRAFD1, NOS1, DSCC1, EEF1AKMT2, NRF1, LOC100507164, SRGAP3, ATF7, ERAP1, MBL1P, TSR2, NUP88, RPS13, CEP135, PLA2G2E, ZKSCAN8, TBX6, CD101, TRMO, H4C13,
CDK16, CENPM, CFAP410, POU4F2, TBX1, ATP6V0A2, CYP7B1, PRKRIP1, NPC1L1, FGF16, IFNB1, DNAAF1, DGKE, IGHG1, DNAH2, CDKL5, ACAP1, PPP4R2, LOC441601, CLCN1, CA5BP1, HMGB1, ARK2N, ZSCAN12, H2BC15,
DCAF8, ZNF197, MRPS18A, MRPL19, TRGV5, PGAM2, MED16, CYRIB, POLG, EEF2KMT, ADRA2B, HLA-DRB6, KLF15, GMIP, ZC3H7B, OCLM, ADAMTS8, RNPEPL1, KIR2DL1, DDX6, LOC100294145, YIPF4, ZNF444, INF2, HABP4,
ALDOC, LCAT, ZNF335, TRD, VPS4A, TM2D1, ID2B, RPL27, TEX13B, DRC4, DR1, RBMY2FP, TRAF2, USP19, TES, KSR1, MIP, TNK2, MRPS15, CADM3, B4GALNT1, PHF8, OR1D2, FSTL1, OR1F2P,
PSD4, LGI2, HOXA4, KDM8, KPLCE, PRSS53, ADAMTSL4, H2BC3, HEMK2, POLR3F, POLDIP3, TFAP4, SNCG, CHRD, PNPLA2, CNKSR1, PSMB2, SLC6A5, GTF2A1, POLR2A, MAL, PARP1, C1orf159, GNL3L, ACHE,
USP46, PCYT1B, AMOT, SRF, TLX1, MYL10, MDM2, KCNB2, HIRIP3, KRR1, EMILIN2, CDKN2A, GOLGA8G, TAB1, RUNX2, IKZF2, KRTAP5-9, CD80, RUSF1, TJAP1, TPI1, GPR22, CDK13, CRHR1, AGFG2,
FIP1L1, ZNF460, NME1, NDUFS1, ESS2, PTTG3P, ATAD5, EMID1, IBA57, OPRL1, ELAVL2, SLC5A5, FXN, CEACAM3, CABP2, CXCR1, CHST10, RNF122, SLC14A2, MYO15A, RRH, RPUSD2, ZFYVE9, SLC66A1, PLAA,
CABP1, USP33, XCL1, NTSR1, CCR6, GIPR, YY2, ASCL3, IL9, AAK1, KIF5A, PCNP, DNAJA3, CTRB2, CCDC57, TSFM, TBL1Y, ADAM22, DOHH, FAM193A, MGAT3, CROCC, SP4, ADGRE3, ELP6,
BAZ1B, TPRA1, CEACAM4, FCN2, LOC100130741, KIR2DS1, HOXA2, CRCP, PRKACG, MAGEF1, CACTIN, RNLS, RFTN1, HOXC13, CASR, URB1, COPB2, LOC100287590, RABGGTA, CELA2A, TMSB4Y, NDUFAF5, VCPIP1, ARSD, SPDEF,
ATG16L1, AZGP1P1, MED31, SLC12A4, HERC2P3, SLC26A10P, RNPEP, EYA3, ADAM8, MRM1, ZNF174, EXOSC2, PCBP1, YY1AP1, MBNL1, NAA80, TMSB10, AKIP1, MKRN7P, STAMBP, MMP25, MPPED1, RCC1L, TEDAR, HOXC11,
H4C2, GPATCH4, GABRR2, ZFR2, ACADVL, KRT38, SEMA6C, FRMD1, ACTR1B, PSG11, ZNF639, NOL10, PLAAT2, HERC3, RASSF8, ETV7, H4C5, TRAPPC4, SIKE1, CXCR3, CHRNE, VAMP2, NOP14, FOXN2, ADARB2,
CACNA1I, LGALS13, DPF3, PGM5, KLHL35, SMYD5, H2AC4, CETN1, DNM1, THPO, ERC2-IT1, CORO7, S100A5, CCN1, FLJ13224, OR1A1, IKZF4, USP5, PTPN12, CHTOP, AURKA, GPR45, NCKIPSD, SYN3, SYN2
